Gene list: CRCGN015_MCF10A.WT.HP_24H:I19
Species: Homo sapiens
Database: Harmonizome dataset Carcinogenome Chemical Perturbation Carcinogenicity Signatures
Description: thiotepa 98.88 um perturbation at 24 h in MCF10A.WT.HP (Carcinogenome)
Set type: small molecule perturbation
Association: gene-small molecule perturbation associations by differential expression of gene following small molecule perturbation
Measurement: gene expression by L1000 assay

Increased expression (89):
- SNAP25 (synaptosome associated protein 25)
- AGR2 (anterior gradient 2, protein disulphide isomerase family member)
- NSG2 (neuronal vesicle trafficking associated 2)
- SNAP91 (synaptosome associated protein 91)
- GNG3 (G protein subunit gamma 3)
- CDPF1 (cysteine rich DPF motif domain containing 1)
- NOS1AP (nitric oxide synthase 1 adaptor protein)
- IGHMBP2 (immunoglobulin mu DNA binding protein 2)
- STMN2 (stathmin 2)
- SYN1 (synapsin I)
- SYT1 (synaptotagmin 1)
- ATP6V1G2 (ATPase H+ transporting V1 subunit G2)
- SLC12A5 (solute carrier family 12 member 5)
- GABRA1 (gamma-aminobutyric acid type A receptor subunit alpha1)
- CARTPT (CART prepropeptide)
- SV2B (synaptic vesicle glycoprotein 2B)
- AMPH (amphiphysin)
- ODF1 (outer dense fiber of sperm tails 1)
- NMNAT2 (nicotinamide nucleotide adenylyltransferase 2)
- CADM1 (cell adhesion molecule 1)
- BEX2 (brain expressed X-linked 2)
- RBFOX1 (RNA binding fox-1 homolog 1)
- MYT1L (myelin transcription factor 1 like)
- RPL10L (ribosomal protein L10 like)
- ACTL6B (actin like 6B)
- VSNL1 (visinin like 1)
- EIF1AY (eukaryotic translation initiation factor 1A Y-linked)
- TCFL5 (transcription factor like 5)
- NEFM (neurofilament medium chain)
- RGS7 (regulator of G protein signaling 7)
- ASPHD1 (aspartate beta-hydroxylase domain containing 1)
- NEFL (neurofilament light chain)
- KDM5D (lysine demethylase 5D)
- PDYN (prodynorphin)
- RUNDC3A (RUN domain containing 3A)
- SLC17A6 (solute carrier family 17 member 6)
- ADGRB3 (adhesion G protein-coupled receptor B3)
- SCG3 (secretogranin III)
- RNF103-CHMP3 (RNF103-CHMP3 readthrough)
- EIF4A2 (eukaryotic translation initiation factor 4A2)
- USP9Y (ubiquitin specific peptidase 9 Y-linked)
- KIAA0513 (KIAA0513)
- DDX10 (DEAD-box helicase 10)
- HTN1 (histatin 1)
- ACSBG2 (acyl-CoA synthetase bubblegum family member 2)
- LGI1 (leucine rich glioma inactivated 1)
- PCSK2 (proprotein convertase subtilisin/kexin type 2)
- SH3GL2 (SH3 domain containing GRB2 like 2, endophilin A1)
- GRIA2 (glutamate ionotropic receptor AMPA type subunit 2)
- MYL3 (myosin light chain 3)
- DDX25 (DEAD-box helicase 25)
- TAGLN3 (transgelin 3)
- DDX51 (DEAD-box helicase 51)
- ATOX1 (antioxidant 1 copper chaperone)
- SLC18A1 (solute carrier family 18 member A1)
- BRINP1 (BMP/retinoic acid inducible neural specific 1)
- SEZ6L (seizure related 6 homolog like)
- PCSK1 (proprotein convertase subtilisin/kexin type 1)
- PYGL (glycogen phosphorylase L)
- ELAVL4 (ELAV like RNA binding protein 4)
- SMARCAL1 (SNF2 related chromatin remodeling annealing helicase 1)
- PALS2 (protein associated with LIN7 2, MAGUK p55 family member)
- HTN3 (histatin 3)
- HBA1 (hemoglobin subunit alpha 1)
- CACNB2 (calcium voltage-gated channel auxiliary subunit beta 2)
- KCNQ3 (potassium voltage-gated channel subfamily Q member 3)
- SLC6A13 (solute carrier family 6 member 13)
- GPC5 (glypican 5)
- SEC14L5 (SEC14 like lipid binding 5)
- ASIC2 (acid sensing ion channel subunit 2)
- CAMTA1 (calmodulin binding transcription activator 1)
- LSAMP (limbic system associated membrane protein)
- GNG4 (G protein subunit gamma 4)
- IGBP1 (immunoglobulin binding protein 1)
- YIF1A (Yip1 interacting factor homolog A, membrane trafficking protein)
- SMR3B (submaxillary gland androgen regulated protein 3B)
- GRAMD1B (GRAM domain containing 1B)
- OLFM1 (olfactomedin 1)
- HOXA10 (homeobox A10)
- STIMATE (STIM activating enhancer)
- MYOM1 (myomesin 1)
- WDTC1 (WD and tetratricopeptide repeats 1)
- HS3ST2 (heparan sulfate-glucosamine 3-sulfotransferase 2)
- WFS1 (wolframin ER transmembrane glycoprotein)
- SYP (synaptophysin)
- BNC1 (basonuclin zinc finger protein 1)
- RGS20 (regulator of G protein signaling 20)
- PTPRN (protein tyrosine phosphatase receptor type N)
- NME4 (NME/NM23 nucleoside diphosphate kinase 4)

Decreased expression (30):
- CDC20 (cell division cycle 20)
- CRK (CRK proto-oncogene, adaptor protein)
- LDHD (lactate dehydrogenase D)
- GOLT1B (golgi transport 1B)
- TES (testin LIM domain protein)
- NUSAP1 (nucleolar and spindle associated protein 1)
- RGS2 (regulator of G protein signaling 2)
- MSN (moesin)
- FAIM (Fas apoptotic inhibitory molecule)
- TLE1 (TLE family member 1, transcriptional corepressor)
- ARID4B (AT-rich interaction domain 4B)
- RECQL (RecQ like helicase)
- DNAJA2 (DnaJ heat shock protein family (Hsp40) member A2)
- CCDC86 (coiled-coil domain containing 86)
- PODXL (podocalyxin like)
- MTERF3 (mitochondrial transcription termination factor 3)
- LSM8 (LSM8 homolog, U6 small nuclear RNA associated)
- ATF5 (activating transcription factor 5)
- DOK7 (docking protein 7)
- PSRC1 (proline and serine rich coiled-coil 1)
- DNM1 (dynamin 1)
- CMAS (cytidine monophosphate N-acetylneuraminic acid synthetase)
- BRMS1L (BRMS1 like transcriptional repressor)
- ELL3 (elongation factor for RNA polymerase II 3)
- SS18 (SS18 subunit of BAF chromatin remodeling complex)
- PAFAH1B2 (platelet activating factor acetylhydrolase 1b catalytic subunit 2)
- UPF3B (UPF3B regulator of nonsense mediated mRNA decay)
- ANPEP (alanyl aminopeptidase, membrane)
- LRRC40 (leucine rich repeat containing 40)
- ELOVL1 (ELOVL fatty acid elongase 1)
